# CRCGN012_HEPG2_24H:L17

Organism: Homo sapiens
Source: Harmonizome dataset Carcinogenome Chemical Perturbation Carcinogenicity Signatures
Set type: small molecule perturbation
Association: gene-small molecule perturbation associations by differential expression of gene following small molecule perturbation
Measurement: gene expression by L1000 assay

safrole 2.51 um perturbation at 24 h in HEPG2 (Carcinogenome)

Increased expression (25):
NOTCH1, CHN1, UBQLN2, MOK, MAMLD1, P4HTM, CIAO3, PEX11A, STK10, GATA3, RPL39L, GPATCH8, LCN2, AMDHD2, NMU, INPP4B, TIAM1, CSK, PPARG, SAA2, DIPK1A, TPST1, MTERF3, GSTZ1, KIF20A

Decreased expression (23):
- DNAJA3 (DnaJ heat shock protein family (Hsp40) member A3)
- SLC7A5 (solute carrier family 7 member 5)
- TARBP1 (tRNA guanosine 2 -O-methyltransferase TARBP1)
- CCNB2 (cyclin B2)
- ZNF586 (zinc finger protein 586)
- PLK1 (polo like kinase 1)
- IARS2 (isoleucyl-tRNA synthetase 2, mitochondrial)
- CASP7 (caspase 7)
- ADI1 (acireductone dioxygenase 1)
- PRPF4 (pre-mRNA splicing tri-snRNP complex factor PRPF4)
- YME1L1 (YME1 like 1 ATPase)
- FGFR4 (fibroblast growth factor receptor 4)
- GDF15 (growth differentiation factor 15)
- BLCAP (BLCAP apoptosis inducing factor)
- PTPRK (protein tyrosine phosphatase receptor type K)
- ITGB1BP1 (integrin subunit beta 1 binding protein 1)
- TRAPPC6A (trafficking protein particle complex subunit 6A)
- VPS35L (VPS35 endosomal protein sorting factor like)
- TMEM214 (transmembrane protein 214)
- MRPS2 (mitochondrial ribosomal protein S2)
- MTFR1 (mitochondrial fission regulator 1)
- MAP7 (microtubule associated protein 7)
- ZNF692 (zinc finger protein 692)
